Gene set: STK3 knockdown 96h MCF7
Species: Homo sapiens
Database: Enrichr library L1000 Kinase and GPCR Perturbations
Set type: genes differentially expressed after knockdown, knockout, mutation or overexpression of the named gene
Resource: https://clue.io/

Up-regulated or higher (300):
TTC38, SMG6, NUP42, NOP14, NRP2, PYGO1, TREH, ULBP1, RPS14, NCR1, CTDP1, PAIP1, PIK3R4, SLC66A3, SSX5, ATP12A, PSME4, CST8, KIR2DS3, FOXP3, RBPJL, EWSR1, SP3P, SAA3P, ATPAF2,
CNTFR, SNW1, HNF4A, PRPF31, TMPRSS15, MYEF2, PLA2G6, BNC1, ZNF507, COLEC10, HCRTR2, MEF2D, RCVRN, GSN-AS1, TRPM1, KRT33B, LOC100131825, RASGRF1, ZNF134, SMAD5-AS1, AFF2, MYF5, H2AP, RIC3, HBB,
COX6C, STXBP5L, NFATC4, KLHL1, TPT1, WDR46, SMAD6, IL19, MAP2K7, MTMR10, EEF2, ZFR2, MTMR3, LOC440792, MED25, TMEM127, TRIM48, SIK3, TSPAN9, AP2A2, IRS4, SART1, CHRM4, ADAM30, GRIN1,
TRPC2, ATG10, GDNF, DNAH2, ACTG1, SLC25A6, GCC1, SIX5, LOC100131510, TMPRSS6, BRD7P3, TRIM3, NOS1, DMWD, ZNF280A, IFNA1, MS4A5, SLC19A4P, TBC1D29P, PDE7B, PRAMEF12, SLIT3, CDKN2A-AS1, RPL8, TNNI3K,
ASCL3, RPL13A, PGLYRP4, CDK5R2, CDX4, PAX1, KCNG1, AVPR1B, TSPY1, GH1, SLC6A2, FOXD2, SLC22A14, SMG7-AS1, GFRA3, HCN4, LPCAT3, ANXA2P1, SLC9A1, APC, MAGOH2P, WNT11, KCNC4, PCDH11X, MUC8,
XIST, COX10, LRRN2, PKDREJ, CRYGA, C2CD2L, GH2, SUGP1, NEU3, KLF15, ATRN, KRTAP5-9, BRAP, URB1, RRH, LINC00574, PIWIL2, CASP10, KIAA0319, TRIM62, TRIM46, MIER2, RGS6, GTPBP1, WNT6,
ZFTRAF1, BTG4, KIF17, TBC1D22A, PER2, HTR4, CRHR1, ADGRV1, CYP2U1, H3-4, SARS2, POM121L2, RLBP1, TRPC3, DCTN3, SYN3, KCNC2, CCDC87, FRAS1, VENTXP1, UBOX5, OR2F1, DUSP21, MIP, TEX28,
OMP, SIRT4, ZNF154, LCOR, PDZD7, ODF2, ACRV1, ANGPT4, DRD2, MYCN, ZMAT5, POU3F3, RNF8, DRICH1, SSTR4, SLC13A2, OR12D3, FSHB, PDPK1, SSUH2, OR7E156P, DRP2, SIRT3, RFX3, ZNF335,
DEPDC5, GRK4, MED16, CHRND, RUNX2, PTCH2, PCDHGA11, GOLGA8G, HOXA6, FRAT1, CHRNB4, RPS6, NDOR1, ADAM18, SYT13, FGF4, EIF4E2, PRKN, CHAT, TRPC7, HOXA3, TAP2, SLC4A5, RNF126P1, PHF2,
RBMXL2, HNRNPA1, GABRR2, FAM234B, IFNA2, ERICH1, HMGXB3, DKKL1, USP46, OR10C1, AFTPH, EFCC1, TAS2R7, RIMS2, ZNF324, HTR1F, EDA, IL25, PSG11, GJA9, IFNW1, PGM5, GPR50, ADAMTS7, GFRA2,
LINC02249, MPP2, CERK, SART3, RHO, HOXB8, ESS2, ODAD2, COL19A1, LILRA1, ARHGEF38, MMP17, MLN, ZNF550, RPL7, OR7C1, ASTN1, MPIG6B, BZW2, IFNA6, KCNH6, OXT, AVPR1A, CLOCK, GSK3A,
KIR2DS4, DKFZP434A062, GP9, FFAR3, RPL12, ANKMY1, AOC4P, PDE12, MTNR1B, TTLL7, B3GNT4, HYAL4, PRAMEF10, PUF60, FGF23, FBXW10B, RNF17, G6PC2, LOC100131532, TSSK2, TACR1, CYLC1, RPS3A, OR2H1, GRM7

Down-regulated or lower (300):
ACAA2, ACOXL, ADAM22, ADAM3A, ADAMTS20, ADAMTSL4, ADGRF1, ADRB1, ADRB3, AGBL3, AKIRIN2-AS1, ALDOAP2, ANKRD36BP2, AP4E1, AP4S1, APBB2, ARID1A, ATF5, ATF7, ATP1B4, ATXN2L, ATXN3, B3GALT1, BCAP29, BCL2L11,
BPESC1, BPNT1, BRCA2, BTC, BTF3P11, CACNB1, CARF, CATR1, CATSPERB, CCAR2, CCDC144A, CCHCR1, CCL24, CCNK, CD209, CD58, CDH20, CDY1, CENPO, CENPS, CEP85, CFAP43, CFAP68, CGGBP1, CHEK2,
CHMP4A, CNGB1, CNOT4, CNTN5, COA1, COMMD4, CPLX2, CYP26A1, CYSLTR1, DENND2D, DGCR6L, DIAPH2-AS1, DLGAP1, DMC1, DMP1, DNAH17, DNAJC28, DTWD1, DTX2, EBNA1BP2, EIF3E, ELAC1, EPO, EPOR, EXOSC1,
FAM120C, FAM13C, FAM162A, FAM182B, FAM186A, FBXO22, FBXO4, FCGR1A, FN3K, FOXN3-AS2, GABPA, GART, GIN1, GJA8, GNAT3, GP6, GPD2, GTF2A1, GTPBP10, H2BC11, H2BC5, H3C1, H4C13, H4C6, HAPLN2,
HERC4, HEXA-AS1, HIF1AN, HOXC11, HOXD12, HOXD13, HPSE2, HUNK, IGHA1, IL17A, IL27RA, IMPG2, INTS14, INVS, IQCB1, IQCK, KEAP1, KIF1C, KIF24, KLHL36, KLK13, KNL1, KRT84, KRTAP9-9, L3MBTL1,
LAMA1, LARP4B, LATS1, LBX1, LDB3, LINS1, LOC100128640, LOC100287387, LOC100287483, LOC100287590, LOC100505960, LOC100507284, LOC145678, LOC1720, LOC389906, LOC51145, LOC57399, LRIT1, LRP2BP, LYPLA2P1, MAB21L4, MAGEB3, MAGEC3, MAPK9, MAPKAPK5-AS1,
MBD5, MCM3AP-AS1, MDM2, MED14, MGC4859, MLLT10, MLNR, MNS1, MROH9, MRPL20, MRPL52, MRPS16, MST1L, MTA1, MTNR1A, MTR, MYL3, NAG18, NDUFAF7, NEMP1, NENF, NIN, NINL, NKX6-1, NPHP4,
NPY2R, NR2C2, NRAP, NSD3, NUCKS1, NUDT6, NUDT7, OR3A2, P2RY1, PABPC1, PACSIN3, PARD6B, PARPBP, PBOV1, PBRM1, PDE6C, PHAF1, PKNOX1, PLA2R1, PLCH1, PLK4, PNLIPRP2, POLH, PPEF2, PPP1R3A,
PRO2012, PSTPIP1, PTH, PTTG2, RAB27B, RABEP1, RABL3, RAD51B, RAD54B, RAD54L2, RASSF8, REG1CP, RER1, RIBC2, RIPPLY3, ROS1, RPA3, RPAP2, RPGR, RPL10A, RPL13, RPL17, RPL29, RPL5, RPS16,
RYK, SCAND2P, SCN8A, SEC22A, SEMA3D, SFMBT1, SIRT5, SLC24A1, SLC25A21, SLC33A1, SLC35H1, SMARCC1, SNTB2, SNX29P2, SOX14, SP1, SPAG8, SPATA31C2, SPIDR, SPN, SRSF10, STAG3, STAM2, STAMBPL1, STMN3,
STRN, STX17, TADA2A, TAF12, TECTA, TEDAR, THAP9, THNSL1, TIGD6, TLL1, TMC7, TMEFF1, TNFRSF4, TRBC2, TRBV10-2, TRMT44, TRMT5, TRMT9B, TTTY2, TUBB7P, TXLNG, UCN, USP49, VAMP5, VANGL1,
VHL, WARS2, WNT8B, YME1L1, ZBTB25, ZBTB33, ZFP64, ZFX, ZNF132, ZNF157, ZNF225, ZNF257, ZNF3, ZNF41, ZNF440, ZNF471, ZNF484, ZNF493, ZNF613, ZNF674, ZNF695, ZNF749, ZNF780B, ZNF814, ZXDB
